# Fludrocortisone Acetate-125 mg/kg in CMC-Rat-Liver-3d

Organism: Rattus norvegicus
Source: Enrichr library DrugMatrix
Set type: genes differentially expressed in rat or human cells and tissues after a compound
Resource: https://ntp.niehs.nih.gov/drugmatrix/

Up-regulated or higher (276):
A2m, Abcb11, Abcc2, Abhd17c, Abhd2, Acaa1b, Acaca, Acadl, Acadm, Acat1, Acox1, Acsl1, Adi1, Adora3, Adtrp, Agt, Agxt2, Ak4, Akap4, Anpep, Apoa1, Apoc1, Arf4, Arl1, Arl8b,
Atf3, Atosa, Atp1b1, Atp5f1c, Atp5f1d, Atp5mc2, Atp5pb, Babam2, Bckdk, Bhlhe40, Bsg, Btg2, C13h1orf115, C9, Canx, Cavin3, Cdc50a, Cdh1, Cdh17, Cebpa, Chka, Cidea, Cideb, Clk4, Cltc,
Cnppd1, Cops4, Cox5a, Cox7b, Cpt1a, Creld2, Crem, Ctsc, Cul3, Cxxc5, Cycs, Cyp17a1, Cyp2c22, Cyp2c6, Cyp2e1, Cyp3a18, Cyp3a23-3a1, Cyp4f6, Decr1, Dgat2, Dio1, Dnpep, Dpyd, Dstn, Dynll2,
Ebpl, Ece1, Echs1, Eif5, Emc3, Enc1, Enpp2, Epb41l5, Epcam, Ephx1, Etf1, Ethe1, Ets2, Fabp2, Fabp7, Fam111a, Fbp1, Fkbp11, Fmo3, Fndc3a, Fth1, Fzd5, G3bp2, Gars1, Gbe1,
Gc, Gck, Gdf15, Gk, Glmp, Glul, Gpbp1, Gstm1, Gucy1b2, H1f0, Hadh, Herpud1, HIST1H4B, Hmga2, Hmgn1, Hmox1, Hp, Hprt1, Hsd17b2, Hsd17b6, HSD3B, Hspb3, Hspb8, Ibsp, Icam1,
Ifrd1, Inpp5b, Insig2, Irf7, Isyna1, Kctd6, Klf6, Kti12, Kynu, Lamp2, Lcat, Ldha, Ldhal1, Litaf, LOC302085, Lurap1l, Mal2, Maob, Mcee, Mgat1, Mgat4b, Mpc1, Mrpl43, Ndel1, Ndufb11,
Nfe2l2, Ninj1, Nipsnap3a, Nnt, Nqo1, Nr1d2, Nr1h4, Nr3c1, Nt5e, Nupr1, Oas1k, Orm1, Osgin1, P4hb, Parp16, Pcbp1, Pck1, Pcsk6, Pdia3, Pdia4, Pdk4, Pdlim1, Peli1, Perp, Pgcka1,
Pigr, Pigu, Pklr, Pnrc1, Pc, Polg, Prdx4, Proc, Psma1, Psmb7, Psme4, Ptgis, Pxmp4, Pyroxd2, Rab11a, Rarb, Rbp1, Rheb, Rnf10, Rpl10, Rpl6, Sar1b, Scarb1, Scp2, Sdf2l1,
Sdhb, Sdhd, Sds, Sec11c, Sec22b, Secisbp2l, Serp1, Serpina11, Serpina3c, Serpina3m, Serpina3n, Serpind1, Serping1, Shfl, Slc10a1, Slc16a1, Slc20a1, Slc22a1, Slc22a18, Slc25a30, Slc27a2, Slc2a2, Slc37a4, Slc38a2, Slc39a8,
Slc40a1, Smad5, Spag9, Spcs3, Ssr3, St3gal6, Stradb, Dst, Sumo3, Swi5, Taldo1, Tars1, Tbca, Tent2, Tfrc, Tgif1, Tgoln2, Tmed10, Tmed2, Tmem135, Tmem14c, Tmem150a, Tmem183a, Tnfrsf12a, Tnfrsf9,
Tob2, Tpst2, Trak2, Tram1, Tsc22d1, Ubald1, Ube2b, Ube2g2, Ube2l6, Ubl3, Ugdh, Use1, Uso1, Usp18, Vdac2, Vkorc1, Vmp1, Vps51, Vtn, Wbp1l, Yipf1, Ywhah, Zfand6, Zfp354a, Zfp36l1,
Zfp36l2

Down-regulated or lower (324):
Abhd14b, Acaa2, Acly, Acox2, Acsl4, Acss2, Acy1, Adh1c, Adhfe1, Ahcy, Aif1, Aifm1, Akr1c14, Akr1d1, Alad, Alas2, Aldh3a2, Amacr, Amfr, Anapc11, Ang, Ankrd46, Aox1, Apcs, Apoa2,
Apoa5, Apoe, Araf, Arap1, As3mt, Asgr1, Aspg, Atp5f1a, Atp5mc1, Atp5mc3, Atp5mf, Atp5po, Avpr1a, Bckdhb, Bkgd, Bpnt1, Btf3, C1h11orf58, C1qa, C1qb, C1qbp, C1qc, C1s, C3, C4bpb,
Ca3, Calm2, Calm3, Cbs, Ccdc80, Ccl6, Cd14, Cd302, Cd74, Cdk1, Cdo1, Cela1, Cept1, Ces1c, Ces1e, Cfi, Cfl1, Cisd1, Clec4f, Clp1, Clpx, Cmbl, Cmc1, Cnot8, Coa5,
Comt, Cops9, Cp, Cpb2, Cpq, Csrp1, Cth, Cuta, Cxcl12, Cyp1a2, Cyp2a2, Cyp2c11, Cyp51, Dcxr, Ddc, Dlc1, Uox, Dpp4, Dpys, Dus1l, Ebp, Echdc1, Eef1b2, Ehd1, Enpp3,
Ephx2, Ergic1, Esd, Etfb, F5, Fabp1, Fads1, Fads2, Fah, Fam162a, Fasn, Fbxo9, Fcgrt, Fcna, Fdft1, Fetub, Fgb, Fmo1, Fmo5, Ftcd, Furin, G0s2, G6pc1, Gckr, Gjb1,
Glod5, Gls2, Glyatl2, Gnmt, Gsta3, Gstt3, Hacl1, Hal, Hao2, Hcfc1r1, Hmgcs1, Hnrnpk, Hrg, Hsd17b10, Hsd17b12, Hspa5, Hspa8, Hspe1, Iah1, Id3, Idi1, Igfbp3, Il33, Inhbe, Inmt,
Ip6k1, Irf2bpl, Isca2, Itih3, Itih4, Itm2c, Kank1, Kdelr2, Pnp, Kmo, Ldhd, Lipc, LOC100910973, LOC120101643, LOC366772, LOC679725, LOC685548, Lrp1, Ltap1, Lyve1, Macrod1, Macroh2a1, Map2k5, Mat1a, Mgmt,
Mgst1, Mif, Mpnd, Mpst, Mrfap1, Mrpl9, Mrps7, Msmo1, Mtarc2, Mvk, Ndufa5, Ndufb10, Ndufb8, Ndufs2, Ndufs7, Nedd8, Nherf1, Nipsnap1, Nit2, Nlgn2, Nme2, Nomo1, Npc2, Nrbp2, Nrep,
Nsdhl, Otc, Pabir1, Pah, Papss2, Pbld1, Pecr, Pemt, Pex5, Pfdn5, Pgk1, Phb2, Pkdcc, Plg, Pls3, Pmpca, Pmvk, Pon1, Popdc2, Ppa1, Ppif, Prelid1, Prkd3, Prodh1, Prodh2,
Prph, Psma2, Psma6, Psmg1, Pxmp2, R3hdm2, Rab17, Rab5if, Rack1, Rarres2, Rcl1, Rdh11, Retsat, RGD1564906, RGD1565157, Rida, Rnase4, Rnls, Rpl10a, Rpl23, Rpl29, Rpl32, Rpl35a, Rps10, Rps11,
Rps15, Rps17, Rps19, Rps20, Rps3a, Rps5, Rps6, Rps7-ps20, Rps8, Rpsa, RT1-Da, Sc5d, Sdc2, Selenbp1, Selenop, Serbp1, Serpina10, Slc39a4, Slco1a1, Slco2b1, Slpi, Sod1, Sparc, Spp2, Sptbn1,
Src, Srd5a1, Ssna1, Stac3, Stap2, Stard10, Stat2, Steap3, Stmn1, Sub1, Sult1a1, SULT1C1, Sult1e1, Sult2a1, Tacr1, Tardbp, Tcp1, Timm10, Timm8a1, Tln1, Tmem176a, Tmem223, Tmem254, Tmem256, Tmem97,
Tmpo, Tmt1a, Tpcn1, Tprg1l, Tpt1, Trak1, Tst, Ttn, Tuba1b, Tubb4b, Tubb5, Txnip, Tyrobp, Ugp2, Ugt2b15, Upb1, Uqcrh, Urod, Wfdc2, Xpc, Xylb, Ybx3, Zfx, Zfyve21
